Organism: Homo sapiens
Source: Enrichr library LINCS L1000 Chem Pert
Set type: genes differentially expressed after treatment with a drug or compound
Resource: https://clue.io/

Up-regulated or higher (111):
- TRIM13 (tripartite motif containing 13)
- NEU2 (neuraminidase 2)
- PLPBP (pyridoxal phosphate binding protein)
- ARHGAP28 (Rho GTPase activating protein 28)
- THOC2 (THO complex subunit 2)
- WWC2 (WW and C2 domain containing 2)
- ADAMTS7 (ADAM metallopeptidase with thrombospondin type 1 motif 7)
- IFT122 (intraflagellar transport 122)
- NCR3 (natural cytotoxicity triggering receptor 3)
- NBR1 (NBR1 autophagy cargo receptor)
- TBC1D1 (TBC1 domain family member 1)
- AKR1A1 (aldo-keto reductase family 1 member A1)
- PKP3 (plakophilin 3)
- WASHC3 (WASH complex subunit 3)
- FYN (FYN proto-oncogene, Src family tyrosine kinase)
- NR0B1 (nuclear receptor subfamily 0 group B member 1)
- RASL12 (RAS like family 12)
- RAD50 (RAD50 double strand break repair protein)
- ASAP2 (ArfGAP with SH3 domain, ankyrin repeat and PH domain 2)
- NR0B2 (nuclear receptor subfamily 0 group B member 2)
- CA3 (carbonic anhydrase 3)
- PCMT1 (protein-L-isoaspartate (D-aspartate) O-methyltransferase)
- DSG2 (desmoglein 2)
- PAGR1 (PAXIP1 associated glutamate rich protein 1)
- CYP2C9 (cytochrome P450 family 2 subfamily C member 9)
- CDC14B (cell division cycle 14B)
- EEF1D (eukaryotic translation elongation factor 1 delta)
- DAPK1 (death associated protein kinase 1)
- GOLGA1 (golgin A1)
- LAMP2 (lysosome associated membrane protein 2)
- IMPDH1 (inosine monophosphate dehydrogenase 1)
- TMEM230 (transmembrane protein 230)
- CLASP2 (cytoplasmic linker associated protein 2)
- MVB12B (multivesicular body subunit 12B)
- PHKA1 (phosphorylase kinase regulatory subunit alpha 1)
- FZD9 (frizzled class receptor 9)
- CLPX (caseinolytic mitochondrial matrix peptidase chaperone subunit X)
- NFIB (nuclear factor I B)
- MPZL1 (myelin protein zero like 1)
- MEIS3P1 (Meis homeobox 3 pseudogene 1)
- CAPN10 (calpain 10)
- MLEC (malectin)
- ATP6V0A1 (ATPase H+ transporting V0 subunit a1)
- ENPP1 (ectonucleotide pyrophosphatase/phosphodiesterase 1)
- SHTN1 (shootin 1)
- RELB (RELB proto-oncogene, NF-kB subunit)
- BCL7C (BAF chromatin remodeling complex subunit BCL7C)
- CACNB2 (calcium voltage-gated channel auxiliary subunit beta 2)
- BCKDHB (branched chain keto acid dehydrogenase E1 subunit beta)
- COPS7B (COP9 signalosome subunit 7B)
- MAP2K2 (mitogen-activated protein kinase kinase 2)
- EI24 (EI24 autophagy associated transmembrane protein)
- MAP7D1 (MAP7 domain containing 1)
- MYG1 (MYG1 exonuclease)
- AAGAB (alpha and gamma adaptin binding protein)
- MLX (MAX dimerization protein MLX)
- TAX1BP1 (Tax1 binding protein 1)
- CCL22 (C-C motif chemokine ligand 22)
- FRS2 (fibroblast growth factor receptor substrate 2)
- JAG2 (jagged canonical Notch ligand 2)
- CA12 (carbonic anhydrase 12)
- TAF1A (TATA-box binding protein associated factor, RNA polymerase I subunit A)
- COPS8 (COP9 signalosome subunit 8)
- HLA-DRA (major histocompatibility complex, class II, DR alpha)
- SMC1A (structural maintenance of chromosomes 1A)
- EIF1AX (eukaryotic translation initiation factor 1A X-linked)
- ABR (ABR activator of RhoGEF and GTPase)
- NOTCH1 (notch receptor 1)
- RPS16 (ribosomal protein S16)
- DHRS12 (dehydrogenase/reductase 12)
- DYRK2 (dual specificity tyrosine phosphorylation regulated kinase 2)
- ODR4 (odr-4 GPCR localization factor homolog)
- LDAH (lipid droplet associated hydrolase)
- H2BC4 (H2B clustered histone 4)
- ELP4 (elongator acetyltransferase complex subunit 4)
- ZWILCH (zwilch kinetochore protein)
- CFH (complement factor H)
- APMAP (adipocyte plasma membrane associated protein)
- P4HA2 (prolyl 4-hydroxylase subunit alpha 2)
- NOX1 (NADPH oxidase 1)
- C1QB (complement C1q B chain)
- INKA2 (inka box actin regulator 2)
- C1QA (complement C1q A chain)
- CLEC4A (C-type lectin domain family 4 member A)
- RAB3GAP2 (RAB3 GTPase activating non-catalytic protein subunit 2)
- TAF5 (TATA-box binding protein associated factor 5)
- ACAA2 (acetyl-CoA acyltransferase 2)
- PGM5 (phosphoglucomutase 5)
- DTL (denticleless E3 ubiquitin protein ligase adapter)
- UMPS (uridine monophosphate synthetase)
- RASA1 (RAS p21 protein activator 1)
- NOX4 (NADPH oxidase 4)
- CCND2 (cyclin D2)
- TM4SF1 (transmembrane 4 L six family member 1)
- TAF4 (TATA-box binding protein associated factor 4)
- ABI2 (abl interactor 2)
- C6orf120 (chromosome 6 open reading frame 120)
- C2CD2L (C2CD2 like)
- SZRD1 (SUZ RNA binding domain containing 1)
- AKIRIN2-AS1
- GTF2H3 (general transcription factor IIH subunit 3)
- AICDA (activation induced cytidine deaminase)
- KCTD7 (potassium channel tetramerization domain containing 7)
- TBC1D9B (TBC1 domain family member 9B)
- NPHP4 (nephrocystin 4)
- GZMH (granzyme H)
- ETV2 (ETS variant transcription factor 2)
- CCKBR (cholecystokinin B receptor)
- PDE3B (phosphodiesterase 3B)
- C1orf116 (chromosome 1 open reading frame 116)
- CHRNG (cholinergic receptor nicotinic gamma subunit)

Down-regulated or lower (127):
MDN1, MNAT1, GATA3, DOHH, CDC42EP2, PKLR, ATP2C1, SPINK2, DHRS7B, LOC100499177, BAZ1B, ATP6V0C, RREB1, MELK, RGS5, ATXN7L1, HMG20B, CROCC, CSNK1A1, SSTR3, SMNDC1, BCR, ADAMTS2, TMEM242, RIGI,
RFX5, MRPL19, KLHL21, DNAH9, APEH, CD59, APBA2, ZYX, BNIP3, ASF1B, CORIN, NRAS, SLC38A6, PRKACA, PTPRK, HLA-DRA, COG7, FGA, ADCY2, ABHD6, RPA1, CRYZL1, SOX11, SRGN, DPP6,
PLP1, PLSCR2, ZNF862, ARF1, SLC29A1, GGA1, CREB1, GNRHR, RFX1, DRC4, EXTL3, PODXL, XBP1, OPLAH, RPL18, SIKE1, PLXDC1, SLC30A10, UBE3C, DPF2, ZSCAN12, EPB41L2, CYP3A43, NQO2, GBP1,
AGFG2, PIK3C3, FBP2, GABRA4, SINHCAF, ERC2, IDS, GABRE, FBN1, CLIC3, RNMT, CABIN1, CDK6, FRMD4B, GART, DDX6, DOCK9, ASMT, REEP4, PLXNA1, SLC22A1, TMEM267, FRS3, EDA2R, CNOT8,
ABHD2, APOOL, LPGAT1, CLDN7, MACF1, NPEPL1, DEPDC5, CAPN2, FKBP4, EED, AKR1C1, DICER1, PRR15L, BMP1, CLPTM1, SLC3A2, PAX8, GABRR2, IKBKE, SPPL2B, GFRA2, SNTB2, SPN, BCLAF1, COBLL1,
GM2A, RFPL2

Set: CPC006 U937 6H-ku 0060648 trihydrochloride-10.0
